BRD-K61033289_15-Deoxy-?12,14-prostaglandin J2_SW948_6.0_h_10.0_um
Homo sapiens, Harmonizome dataset LINCS L1000 CMAP Signatures of Differentially Expressed Genes for Small Molecules

Set type: small molecule perturbation
Association: gene-small molecule associations by differential expression of gene following small molecule perturbation
Measurement: gene expression by L1000 assay

Increased expression (104):
- KRT13 (keratin 13)
- HSPB1 (heat shock protein family B (small) member 1)
- STEAP1 (STEAP family member 1)
- ABCB6 (ATP binding cassette subfamily B member 6 (LAN blood group))
- CXCL8 (C-X-C motif chemokine ligand 8)
- EMP1 (epithelial membrane protein 1)
- 1060P11.3
- IGF1R (insulin like growth factor 1 receptor)
- TSPAN1 (tetraspanin 1)
- LYZ (lysozyme)
- WFDC2 (WAP four-disulfide core domain 2)
- SLC1A4 (solute carrier family 1 member 4)
- HMOX1 (heme oxygenase 1)
- SLC7A11 (solute carrier family 7 member 11)
- UCHL1 (ubiquitin C-terminal hydrolase L1)
- ABCC4 (ATP binding cassette subfamily C member 4 (PEL blood group))
- CBR3 (carbonyl reductase 3)
- AKR1C3 (aldo-keto reductase family 1 member C3)
- KRT6B (keratin 6B)
- S100A8 (S100 calcium binding protein A8)
- PGD (phosphogluconate dehydrogenase)
- GCLC (glutamate-cysteine ligase catalytic subunit)
- PKP1 (plakophilin 1)
- CYP4B1 (cytochrome P450 family 4 subfamily B member 1)
- LYPD3 (LY6/PLAUR domain containing 3)
- HSPA6 (heat shock protein family A (Hsp70) member 6)
- AKR1C2 (aldo-keto reductase family 1 member C2)
- MUC4 (mucin 4, cell surface associated)
- APOBEC3B (apolipoprotein B mRNA editing enzyme catalytic subunit 3B)
- TXNRD1 (thioredoxin reductase 1)
- HCAR3 (hydroxycarboxylic acid receptor 3)
- CTSL (cathepsin L)
- SERPINB2 (serpin family B member 2)
- UPK1B (uroplakin 1B)
- KRT5 (keratin 5)
- ABHD4 (abhydrolase domain containing 4, N-acyl phospholipase B)
- MSMB (microseminoprotein beta)
- CD163 (CD163 molecule)
- WNT5A (Wnt family member 5A)
- COL15A1 (collagen type XV alpha 1 chain)
- TP63 (tumor protein p63)
- JUN (Jun proto-oncogene, AP-1 transcription factor subunit)
- CDKN1A (cyclin dependent kinase inhibitor 1A)
- ALDH3A1 (aldehyde dehydrogenase 3 family member A1)
- ANXA1 (annexin A1)
- VWF (von Willebrand factor)
- UGDH (UDP-glucose 6-dehydrogenase)
- GLUL (glutamate-ammonia ligase)
- ADM (adrenomedullin)
- IFI27 (interferon alpha inducible protein 27)
- MIR22HG (MIR22 host gene)
- KYNU (kynureninase)
- PHGDH (phosphoglycerate dehydrogenase)
- TRIM29 (tripartite motif containing 29)
- SPRR3 (small proline rich protein 3)
- IGFBP7 (insulin like growth factor binding protein 7)
- IL1R2 (interleukin 1 receptor type 2)
- SERPINB3 (serpin family B member 3)
- WSB2 (WD repeat and SOCS box containing 2)
- TRIM16 (tripartite motif containing 16)
- AKR1C1 (aldo-keto reductase family 1 member C1)
- S100P (S100 calcium binding protein P)
- COMP (cartilage oligomeric matrix protein)
- RCAN1 (regulator of calcineurin 1)
- S100A9 (S100 calcium binding protein A9)
- THBS4 (thrombospondin 4)
- PIR (pirin)
- ZBTB16 (zinc finger and BTB domain containing 16)
- TMT1A (thiol methyltransferase 1A)
- DDIT4 (DNA damage inducible transcript 4)
- NQO1 (NAD(P)H quinone dehydrogenase 1)
- EPAS1 (endothelial PAS domain protein 1)
- AKR1B10 (aldo-keto reductase family 1 member B10)
- FN1 (fibronectin 1)
- SPRR1A (small proline rich protein 1A)
- IRS2 (insulin receptor substrate 2)
- SPRR1B (small proline rich protein 1B)
- GCLM (glutamate-cysteine ligase modifier subunit)
- HSPA1A (heat shock protein family A (Hsp70) member 1A)
- DAB2 (DAB adaptor protein 2)
- LY6D (lymphocyte antigen 6 family member D)
- TMEM47 (transmembrane protein 47)
- P4HA2 (prolyl 4-hydroxylase subunit alpha 2)
- CBR1 (carbonyl reductase 1)
- ASNS (asparagine synthetase (glutamine-hydrolyzing))
- MMP1 (matrix metallopeptidase 1)
- KLF4 (KLF transcription factor 4)
- PLPP3 (phospholipid phosphatase 3)
- CRYAB (crystallin alpha B)
- AKR1B1 (aldo-keto reductase family 1 member B)
- FGFBP1 (fibroblast growth factor binding protein 1)
- BAG3 (BAG cochaperone 3)
- CSTA (cystatin A)
- ME1 (malic enzyme 1)
- DSG3 (desmoglein 3)
- SGK1 (serum/glucocorticoid regulated kinase 1)
- ATF3 (activating transcription factor 3)
- FOSL1 (FOS like 1, AP-1 transcription factor subunit)
- NPL (N-acetylneuraminate pyruvate lyase)
- MAFB (MAF bZIP transcription factor B)
- SFN (stratifin)
- WWP1 (WW domain containing E3 ubiquitin protein ligase 1)
- FHL2 (four and a half LIM domains 2)
- HTATIP2 (HIV-1 Tat interactive protein 2)

Decreased expression (39):
RUFY3, GPM6A, LRRC17, COL4A3, GUCY1A1, ID1, GAL, DKK3, RBP1, FABP1, PDGFC, GALNT6, RET, C7, C9, PEG10, NR2F1, DEPTOR, FGFR4, DLK1, PROM1, ITGA4, PLAC8, MET, CUTA,
SUPV3L1, HEY1, SOX4, STEAP3, ATP1B1, TFRC, QPRT, PODXL, TARBP1, CCND1, PLCB4, CCL2, TSPAN12, HES1
